Down-regulated Genes In The Heart Of Dox Treated FRDAkd Mice At 12 Wk GSE98790
Homo sapiens, Enrichr library HDSigDB Human 2021

Study: GSE98790
Set type: gene signatures collected for Huntington's disease research
Resource: https://www.hdinhd.org/

Genes (295):
RAPGEF4 LYNX1-SLURP2 FPGT-TNNI3K GRSF1 TWF2 TMC7 KLF9 OXLD1 HRC EEF1A2 POLRMT CYP2C9 TBC1D10C ADSS1 MOSPD1 LTO1 RARB VLDLR DGAT2 PPIF PACSIN3 C1QTNF4 SLC22A1 RIC8B ABHD5
DCUN1D2 SPACDR ITGB6 KYAT3 MLXIPL ENTPD4 SPTB GUCA2B GMPR PTGES3L PABPC4 OPTN POLR2M AKR7L CKM ANK1 RAN DHDH ROM1 TARS3 KANK3 TMOD4 TMEM141 C8G KCNV2
GHR PANK1 PGAP2 IVD NUTF2 PEX6 ABCF2 RCAN2 ATPAF2 PFKL FGA WHRN TMEM143 CACNA2D1 CES1 KMT5A CYCS TSNAX GNB3 ACY1 SPRYD4 MRPS25 GUCD1 DRC8 FMC1
GCOM1 UBE2B TMT1B NHLRC1 DBT SH3RF2 NDUFS2 KLHL24 DMAC2L SNX4 TUFM ABCF2-H2BK1 ACSS2 BCKDHA KLHL21 FAM234A RTN2 INPP5A TNNT1 ZNF428 ATE1 PXMP2 THA1P ENTPD5 RMND1
GCHFR MYZAP SERPINF2 POLR2J3 CYP2C19 OGDH GZMM GRHPR LRTM1 NAPRT LDHD OPLAH TIMP4 RAB3A DAP3 RAB11FIP3 TANGO2 PCCA RNF114 FLT1 CIDEB MKKS ALDH4A1 GPT GATB
DCAKD FLVCR2 MTFP1 GALNT1 IQCJ-SCHIP1 SLC25A47 ART5 MSRB2 SCUBE2 SLC25A11 KCNIP2 SLC47A1 PSMA3 TNNI3K CPS1 ACADS AQP7B PSME1 FKBP4 PTS ANAPC16 ETFDH ACY3 CHPT1 CISD1
FOXRED1 AZGP1 LRRC10 RAB5A NACC2 SPTBN1 MREG ADPRHL1 DCT SRL FNDC5 CAVIN4 DAG1 PRPF19 CEP112 LRRC14B PGM5 CYP2C18 EIF4A2 RHOBTB2 APIP NAA35 PEBP1 RCSD1 FGF13
CRYBA4 IDH3A MIF4GD COG6 ECHDC2 IRX4 GUK1 AKR7A3 REPS1 WIPI1 CD274 MYBPC3 IFT81 OGDHL PAIP2B AKAP7 FGFBP3 CAMK2B SSPN HMGCS2 DUSP28 PRODH FGG NDUFA8 CMTM8
BBLN RETSAT HTRA1 PINK1 PBLD PDP2 RDM1 AQP1 PFKM CTF1 TCEA3 CSDE1 CAMTA2 ACSS1 TMEM70 CPT1B RHOT2 ZDHHC7 SCHIP1 AKAP1 FTCD TTLL1 MCF2L SNAI3 TEF
COA5 MACROD1 CTNNAL1 DPYSL4 POLR2J PLIN5 GNMT HCN2 ABCB8 HJV POLR2J2 OSGEPL1 SLC25A42 DELE1 AQP7P3 LYNX1 URAHP TNNI2 UBAP2L FAHD2B ANO10 TTC19 UBE3B DYNLL2 RSL24D1
CD300LG DPP8 CES1P1 FAM76A NUDT6 MOV10L1 SRPK3 CORO6 NEDD1 PPP3CC MRPL4 PIK3IP1 FMC1-LUC7L2 ARHGEF19 INPP5E AMZ2 LSMEM1 CCDC117 DPY30 ASPDH SCN4B GSTK1 PLIN3 PITPNC1 ABCC9
HSPD1 ULK2 SLC47A2 PPM1K FXN IGSF1 SLC25A26 AQP7 KLHDC1 CLPX FAHD2A SLC22A5 AKR7A2 NUDT8 IPO13 SPRYD7 SLC41A3 LIMS2 L2HGDH FBXL22
